Organism: Mus musculus
Source: Enrichr library RNAseq Automatic GEO Signatures Mouse
Set type: genes differentially expressed between conditions of a GEO RNA-seq study

Up-regulated or higher (250):
Tifa Gsta4 Nans Ifih1 Krt8 Gch1 Abcb1a Rdh5 Parp3 Slc22a7 Bdh2 H2-Q1 Cimap1b Cc2d2a Nmnat3 Adgrf1 Prok1 Arhgef16 Tymp Olig1 Ttc39a Gpx6 Tmem98 Slc10a2 Gbe1
Hexb Tstd1 Olfm3 Rxrg Cryl1 Psmb9 Lrrcc1 Umps Ncmap Alpk1 Ctsc Bbs4 Rassf3 Rnf152 Amdhd1 Ppp1r7 Defb1 Gamt Gipc1 C9 Asap3 Tmem268 Arl6ip5 Myl12b Gvin1
Frg1 Gpr155 Hal Smpd3 Ace Acad12 Arl5c Rab32 Slc13a5 Gpr12 Pef1 Col4a4 Gm18776 Spry4 Kalrn Ell3 Dusp14 Mug2 Xrcc5 Arhgap18 Ptgds Fam3c Tmprss4 Nostrin Vamp5
Ripor2 Bnip1 Hmgn2 Plgrkt Nmi Fry Blnk Tmco4 Erlin1 Clec2h Ccnd1 Thyn1 Epb41l1 Tbrg1 Cope Rundc3b Stoml1 Parp12 Rbm17 Pold3 Pls1 Slc51b Ifi27l2b Ccl9 Sspn
Dhodh Mup-ps1 Cdh1 Jrk Fus Plscr1 Tspan15 Lrtm1 Ifi47 Rab23 Serpina12 Pop1 Slc25a30 Cfap418 Tent5c Cast Chac1 Plin3 Albfm1 Sult1e1 Csrp3 Unc79 Pxylp1 Ttll1 Gsdmd
Pecr Fam81a Cenpa Aqp4 Cyp2c39 Caprin2 Syt12 Bbs12 Xrcc2 Bmyc Slc25a12 Steap3 Sh3yl1 Gsta2 Plpp2 Cabcoco1 Ntrk2 Tnfsf10 Nat8f1 Bmf Katnb1 Rwdd3 Eif4a3 Dnph1 Srsf7
Sucnr1 Gsap Gpr84 Slc4a9 Rfx4 Cenpm Erbb4 Pde4c Erg28 Ndufa8 Stap1 Gbp11 Arhgap26 Nudt7 Cib3 Grid1 Taf1b Rbm43 Zfp799 Col4a3 Tm4sf4 Xpo1 Pdgfa Spg21 Zfp518a
Slc17a4 Pnpla7 Zfp1007 Zbp1 Micu2 Tcea3 Srd5a2 Palmd Klhl5 Pspc1 Fmo3 Casp7 Nqo1 Pde6c Ccdc66 Selenoo Taldo1 Dipk1a B4galt5 Osbp2 Rad54b Fam114a1 Sri Gimd1 Reck
Ccdc38 Scarb1 Igfbp2 Akr1b7 Il33 Lhx6 Rnd2 Elac1 Pou2af2 Dnajc17 Orm3 Srd5a1 Eif4e3 Onecut1 Olfml1 Zfp975 Poli Slc49a3 Glyctk Cyb561 Fyb2 Tmem141 H2-T13 BC029214 Chic1
Soat2 Prom1 Adamts7 Cd83 Pold4 Nudt16l1 Siral2 Atp6v0d2 R3hcc1 Tnfrsf10b Nox4 Hsd17b2 Sdr42e1 Rarres2 Necab1 Cfh 2200002D01Rik Sqor Echdc3 RP23-234F23.1 Dglucy Parp10 Spint2 Fgfr2 Apoc2

Down-regulated or lower (250):
1700067K01Rik, Aak1, Abhd6, Abhd8, Abl2, Acot1, Adam11, Adcy6, Adrb2, Agt, Ahctf1, Aifm3, Akr1c18, Aldh5a1, Amigo1, Amigo2, Ap3m1, Arel1, Arfgap2, Arhgef19, Arl8b, Atf6, Atp13a3, Bace1, Baiap2l1,
Baz1a, Bmp1, Ca3, Cabyr, Cacna1d, Canx, Cd81, Cep85, Ces1f, Chd9, Cln6, Cmtm4, Cnbd2, Cnpy3, Cnpy4, Corin, Crat, Creld2, Crybg3, Csad, Csrnp2, Ctsf, Cyp17a1, Cyp2b10, Cyp2b9,
Cyp2c69, Cyp39a1, Cyp4a14, Cyp4a31, Cyp7b1, Cyp8b1, Ddhd2, Dgcr8, Dnajb14, Dnajc18, Dusp3, Ednrb, Enho, Epc2, Ephb6, Epop, Etfdh, Fam117a, Fam171a1, Fbxo31, Fitm1, Fitm2, Fmo2, Foxo1, Gde1,
Ggct, Gigyf2, GM20388, Gna12, Gnb4, Golm2, Gpat3, Grb10, Gria3, Grpel2, H3c15, Hadha, Hadhb, Hectd1, Hip1r, Hipk1, Hsp90aa1, Hspa8, Hspd1, Hsph1, Ier3, Il17rb, Il1rn, Iqgap2, Itpr2,
Kansl1, Kcnb1, Kdsr, Ldhb, Lgals1, Lhpp, Lrp6, Lyve1, Man2a1, Map1lc3a, Me3, Mia3, Miga1, Mllt10, Mmd2, Mogat1, Mrtfb, Msmp, Mtmr4, Ndrg3, Nfatc3, Nfe2l1, Nfxl1, Nnmt, Nrp2,
Nt5dc2, Nucks1, Nup62cl, Nupr1, Oat, Osbpl11, Pbx1, Pdzrn3, Pear1, Peds1, Peli3, Pex11a, Pfkm, Phospho1, Pik3ca, Pkdcc, Pla2g12a, Plekhb1, Plekhf1, Plin4, Pmm1, Pogk, Pon1, Porcn, Postn,
Ppip5k2, Ppp2r5e, Prdm15, Prkar2a, Proca1, Prxl2b, Psd3, Ptpn11, Rab34, Rad54l2, Raet1d, Rbbp8, Rbm33, Rc3h1, Rcan2, Rec8, Renbp, Retsat, Rhbg, Riox1, Rnf169, Robo1, Rpl37rt, Rufy4, Sall2,
Samd8, Saraf, Scarb2, Serinc2, Serinc3, Serpina6, Sestd1, Setd5, Sgce, Sh3bp1, Slc13a2, Slc16a10, Slc16a13, Slc17a8, Slc19a1, Dda1, Slc1a2, Slc1a5, Slc25a33, Slc27a1, Slc35e3, Slc39a5, Slc5a3, Smim1, Sntb1,
Spast, Spc25, Spef1, Srgap3, Srsf4, St3gal5, Stbd1, Stt3b, Sult3a2, Susd4, Susd6, Synpo, Syt3, Tanc2, Tbc1d24, Tbc1d2b, Tbc1d8, Tcaf1, Tcf24, Tedc2, Tgoln1, Tle6, Tlk2, Tlr5, Tmem204,
Tmem41a, Tmem82, Traf6, Tspan33, Ttpal, Tuba8, Twnk, Txlng, Uap1l1, Uhmk1, Unc13b, Unc45b, Usp31, Vcam1, Vldlr, Wbp1l, Wdr7, Xpnpep3, Ypel2, Zbtb40, Zfp106, Zfp213, Zfp292, Zfyve1, Zhx3

Gene list: Farnesoid Fxr Valproic Hepatotoxicity GSE138810 1
Study: GSE138810
